LJP006 LNCAP 3H-GDC-0941-0.37
Homo sapiens, Enrichr library LINCS L1000 Chem Pert

Set type: genes differentially expressed after treatment with a drug or compound
Resource: https://clue.io/

Up-regulated or higher (29):
ZNF292, SFTPA2, PCNA, HP, TFPI, MT1E, GALNT1, SRPX, SFTPB, TBX2, SERPINA3, FEZ2, MAOA, CDKN1B, SESN1, ENPP2, EMP1, FGG, MGP, SLC26A2, UGCG, YBX3, MMP9, NRIP1, CYFIP2,
MAGEA6, CCNG2, MAGEA3, SERPINF1

Down-regulated or lower (37):
- TOX3 (TOX high mobility group box family member 3)
- GBP1 (guanylate binding protein 1)
- FBLN5 (fibulin 5)
- MAT2A (methionine adenosyltransferase 2A)
- JMJD6 (jumonji domain containing 6, arginine demethylase and lysine hydroxylase)
- DDIT4 (DNA damage inducible transcript 4)
- TLR4 (toll like receptor 4)
- CASP10 (caspase 10)
- CADM1 (cell adhesion molecule 1)
- PFKFB3 (6-phosphofructo-2-kinase/fructose-2,6-biphosphatase 3)
- YTHDF1 (YTH N6-methyladenosine RNA binding protein F1)
- PMAIP1 (phorbol-12-myristate-13-acetate-induced protein 1)
- LYZ (lysozyme)
- CXCL10 (C-X-C motif chemokine ligand 10)
- GPRC5A (G protein-coupled receptor class C group 5 member A)
- DACH1 (dachshund family transcription factor 1)
- INAVA (innate immunity activator)
- UCP2 (uncoupling protein 2)
- LAPTM4B (lysosomal protein transmembrane 4 beta)
- RRS1 (regulator of ribosome synthesis 1)
- AZGP1 (alpha-2-glycoprotein 1, zinc-binding)
- LOC388796
- AQP3 (aquaporin 3 (Gill blood group))
- S100A10 (S100 calcium binding protein A10)
- EIF5A (eukaryotic translation initiation factor 5A)
- SDC2 (syndecan 2)
- PSAT1 (phosphoserine aminotransferase 1)
- CD40 (CD40 molecule)
- CEACAM5 (CEA cell adhesion molecule 5)
- ITGA6 (integrin subunit alpha 6)
- HILPDA (hypoxia inducible lipid droplet associated)
- PTPRC (protein tyrosine phosphatase receptor type C)
- GCNT3 (glucosaminyl (N-acetyl) transferase 3, mucin type)
- KLF10 (KLF transcription factor 10)
- CDC25A (cell division cycle 25A)
- MMP3 (matrix metallopeptidase 3)
- EPB41L3 (erythrocyte membrane protein band 4.1 like 3)
